# Indomethacin-10 mg/kg in Corn Oil-Rat-Liver-3d

Organism: Rattus norvegicus
Source: Enrichr library DrugMatrix
Set type: genes differentially expressed in rat or human cells and tissues after a compound
Resource: https://ntp.niehs.nih.gov/drugmatrix/

Up-regulated or higher (311):
Akt1, Egln1, Pdia5, Usp5, Cd74, Pecr, Fgb, Cd53, Glod5, LOC498277, C18h18orf32, RGD1561181, Nudt4, Sec11c, Plrg1, RT1-Da, Havcr1, Rcl1, Manf, Smim14, Tnfrsf9, C2, Arf5, Mrpl17, Minpp1,
Eef1b2, Selenof, Usp18, Tmed9, Serpina3m, Tln2, Aif1, Hspa5, Pck2, Jak3, Akt2, Trir, Npm1, HIAT1, Hmox1, Mrfap1, Lbp, Kdelr1, Plac8, Lcat, Tnfrsf1a, Rarres2, Rbm3, Ccdc47, Fth1,
Mrps12, Ssr3, Pgap6, Pabir1, Lsr, Cd14, Copg1, Sdf2l1, Il1b, Cyp7b1, F5, Hsd17b6, Septin2, Srsf5, Sdcbp, Etf1, Slpi, Hprt1, Ctss, Cebpd, Rpl23, Enc1, Rpl10a, Trim3, Galnt2,
Isyna1, Slc38a2, Pck1, HSD3B, Cmpk1, C1s, Itih4, Stx18, Grn, Cpne8, Atp5mc3, Bsg, Pnp, LOC120102456, Churc1, Gemin6, Arl2bp, Slc4a4, Tmem256, Raly, Lurap1l, Cstb, Hnrnpf, Prkar2a, Atp6v0b,
Lgals3bp, Adprs, Sdf4, Snx5, Ctsd, Rab17, RGD1563521, Rpl12, Tgm2, Nrbp2, Retreg1, Kcnj8, Ssr2, Lgals3, Tmem50a, Slc44a4, Amigo3, Alb, Srm, Tmed7, Cfi, Serpina3n, Cnn3, Kdelr2, Tagln2,
Sumo3, Dynll1, Col4a1, Rnaset2, Tmem176a, Sec22b, Sod2, Ccl6, Rps15, Cxcl1, Trim28, Tm4sf4, Mbd3, Guk1, Tmem97, Slc25a10, Gpha2, Dusp2, Eif4a1, F10, Pcbp1, Pcsk6, C3, Mogs, Fbp1,
Tmem147, Ube2g2, Serping1, Serp1, Nqo1, Slc7a12, Adora3, Creld2, Fndc3b, Pacc1, Sparc, Myh9, Dcn, Smpd1, C9, Tyrobp, Fkbp11, Rps6, Cd36, Yars1, Scarb1, Nherf1, Nek6, Tprg1l, Orm1,
Gys2, Serpina7, Serpina11, Tmed10, Glmp, Clec4a3, Stat3, Hnrnpk, Eif2s1, Slc38a3, Cpb2, Mat1a, Anxa1, Arf4, Pcolce, Dnajc3, Rbp1, Stap2, Wdr83os, Asgr1, Copa, C1qb, Phb2, Acad8, Cpn1,
Ybx3, Gmppa, Rpsa, Ldhal1, Npc2, Asns, Canx, Rraga, Dnajb9, Herpud1, Uso1, C4bpa, Txn1, C1qbp, Akr1a1, Rack1, Gars1, Cox7a2l, Rps11, Rnf10, Cnp, Gabarap, P4hb, Gdi2, C1qa,
Hck, G3bp2, Apoa1, Clu, Sec23b, C1qc, C13h1orf115, Tram1, Cyp1b1, Snw1, Ninj1, Pdia4, Cp, Rpl6, Rrp7a, Tars1, Vtn, Nme2, Eif2s2, Rab5if, Cisd1, Sf3b2, Lcn2, Pdia3, Sec11a,
Pgam1, Skap2, Slc38a4, Fmo5, Slc27a2, Uba2, Rab11a, Serpina10, Proc, Rps8, Atp1b3, RT1-DMb, Plpp5, Tmem248, Ctsz, S100a9, Fcgr3a, Rpl10, Micos10, Cdv3l1, Itm2c, C4bpb, Slc16a1, Hspa8, Ssr1,
Cd63, Gda, Rpl39, Fabp7, Snx3, Plbd2, Jam2, Fam237a, Cpt1a, Col18a1, Cdh17, Alox15, Trim27, Rps19, Tat, Dohh, Lamp1, Nsun2, Hspa13, Pla1a, Gmfg, Glul, Vmp1, Gc, Sorbs1,
Tmed2, Itih3, Vdac2, Jagn1, Rps20, Atp6ap2, Agt, Cd302, Apoa5, A2m, Copb2

Down-regulated or lower (289):
Fads1, Prdx1, Use1, Rpl32, Ppp1r3c, Id2, Rpl35a, Cyp2f4, Slco2b1, Nipsnap1, Ndufb8, Atp5f1a, Acaa2, Cyp2c6, Pgrmc1, Psme1, Spp2, Acat1, Ndufb10, Sdc2, Ehhadh, Atf3, Tent2, Arhgef19, Fmo1,
Selenbp1, Selenop, Fabp1, Ca3, Pbld1, Plpp3, Ca5a, Dio1, Plaat3, Shmt2, Cdip1, Ddc, Dhtkd1, Kcna2, Isca2, Gclm, Kmo, Lhpp, Ctsc, Ppp4r3a, Nfib, Reep6, Stac3, Cyb5a, Apcs,
Mgat4b, Mtarc1, Nt5e, Pah, Gnmt, Serpina3c, Acly, Pigr, Golga7, Fmo3, Pgk1, Ei24, Plk2, Abcc2, Lypla1, Ugp2, Macrod1, Snrnp25, Cideb, Apoc1, Acox1, Slc2a2, Maob, Fos, Dgat2,
Nit2, Sc5d, Abcb11, Sdhb, Ephx2, Avpr1a, Acadl, Stmp1, Urod, Pfkfb1, UGT1A6, Acadm, Tst, Crem, Cox7b, Cyp2e1, Gbe1, Fbxo9, Slc10a1, Kynu, Acsl1, Haao, Pts, Osgin1, Cxcl12,
Aldh3a2, Ugdh, Map2k5, Slc39a8, Gsta2, Cyp2c22, RGD1565157, Calm2, Rcbtb2, Mbl1, Kank1, Dpys, G6pc1, Gk, Upb1, Ces1e, Pdcd2, Xylb, Nsdhl, Ftcd, Gstt3, Klf6, Hspe1, Rnase4, Gamt,
Prodh1, Cyp2c11, Cyp3a23-3a1, Slc22a1, Enpep, Msl2, Papss2, Me1, Rnf128, Faap24, Hsd17b2, LOC685548, Prodh2, Zfp36l1, Eci3, Rnls, Ces1c, Srd5a1, Pmvk, Gckr, Acsl4, Adtrp, Ivd, RGD1565889, Sod1,
Sult1e1, Cyp3a18, Etfb, Hacl1, Acy1, Fetub, Aox1, RGD1564906, Enpp2, Mif, Slco1a1, Nit1, Psmb3, St3gal6, Cavin3, Nme3, Khk, Hao2, Fads2, Atp5mf, Psmd2, Jun, Trap1, Pxmp2, Ethe1,
Shfl, Slc37a4, Gjb1, Secisbp2l, Pklr, Aldh6a1, Crot, Tubb4b, Adhfe1, Mcee, Creg1, Mpc1, Amfr, Psmb4, Cyp4f6, Dmgdh, Fasn, Cyp1a2, Ndufb5, Mrps5, Luc7l2, Dhrs3, G0s2, Comt, Btf3,
Gclc, Mrps35, Adh1c, Akr7a3, Mgmt, Selenoi, Lipc, Apoe, Uqcrc2, Slc39a4, Igfbp3, Tsku, Cdc50a, Uqcrh, Psma4, Acss2, Hadh, Prph, Rida, Grhpr, Cela1, Tbca, Pemt, Cdo1, Pon1,
Ang, Fahd2a, Atp5po, Ibsp, Cmbl, Ppa1, Mtarc2, Atp5f1c, Hrg, Ndufs7, Hoga1, Apoa2, Ephx1, Ndufa5, Cth, Bkgd, Ptgr1, Dcxr, Abcc6, LOC100125365, Slc25a30, Acaa1b, Gstm1, Gsta3, Fah, Sar1b,
Mdh2, Baat, Ugt2b15, Mgst1, Alad, Sult2a1, Nr1h4, Ahcy, Abat, Azgp1, Insig2, Acox2, Atp5pb, Gls2, Adi1, Ldha, Slc22a18, Aadac, Nrep, Znrf1, Serpind1, Otc, Echdc2, Clpx, LOC120101643,
Cyp51, Egfr, Hsd17b10, Ankrd13c, Rps17, Akr1c14, Csad, Cycs, Ppdpf, Dpp4, Tmem205, Nfe2l2, Cyp2a2
